Organism: Homo sapiens
Source: Enrichr library LINCS L1000 Chem Pert
Set type: genes differentially expressed after treatment with a drug or compound
Resource: https://clue.io/

Up-regulated or higher (30):
- LY6D (lymphocyte antigen 6 family member D)
- EPHB2 (EPH receptor B2)
- TFF3 (trefoil factor 3)
- TSPAN13 (tetraspanin 13)
- ATP6V0E2 (ATPase H+ transporting V0 subunit e2)
- DHCR24 (24-dehydrocholesterol reductase)
- CD81 (CD81 molecule)
- EPHA3 (EPH receptor A3)
- CEACAM5 (CEA cell adhesion molecule 5)
- GPM6A (glycoprotein M6A)
- CDC42 (cell division cycle 42)
- S100A7 (S100 calcium binding protein A7)
- H2BC12 (H2B clustered histone 12)
- GNG12 (G protein subunit gamma 12)
- GSTA4 (glutathione S-transferase alpha 4)
- OAT (ornithine aminotransferase)
- CCL2 (C-C motif chemokine ligand 2)
- CLU (clusterin)
- ASXL2 (ASXL transcriptional regulator 2)
- PTCH1 (patched 1)
- GSN (gelsolin)
- FASTKD5 (FASTK mitochondrial RNA regulator 5)
- PROM1 (prominin 1)
- CHAC1 (ChaC glutathione specific gamma-glutamylcyclotransferase 1)
- PAX6 (paired box 6)
- GPATCH8 (G-patch domain containing 8)
- FOLR1 (folate receptor alpha)
- ME1 (malic enzyme 1)
- SELENBP1 (selenium binding protein 1)
- CEACAM6 (CEA cell adhesion molecule 6)

Down-regulated or lower (39):
- ADGRL2 (adhesion G protein-coupled receptor L2)
- ALB (albumin)
- AMIGO2 (adhesion molecule with Ig like domain 2)
- ANPEP (alanyl aminopeptidase, membrane)
- ANXA1 (annexin A1)
- ANXA4 (annexin A4)
- APOB (apolipoprotein B)
- CAV1 (caveolin 1)
- CCL20 (C-C motif chemokine ligand 20)
- CDC42BPA (CDC42 binding protein kinase alpha)
- CHST15 (carbohydrate sulfotransferase 15)
- CLPX (caseinolytic mitochondrial matrix peptidase chaperone subunit X)
- COPS7A (COP9 signalosome subunit 7A)
- CPE (carboxypeptidase E)
- CPVL (carboxypeptidase vitellogenic like)
- CXCL9 (C-X-C motif chemokine ligand 9)
- DFFA (DNA fragmentation factor subunit alpha)
- DIPK1A (divergent protein kinase domain 1A)
- DMTF1 (cyclin D binding myb like transcription factor 1)
- DNM1L (dynamin 1L)
- EPCAM (epithelial cell adhesion molecule)
- EXT1 (exostosin glycosyltransferase 1)
- FST (follistatin)
- FXYD2 (FXYD domain containing ion transport regulator 2)
- IPO13 (importin 13)
- JCHAIN (joining chain of multimeric IgA and IgM)
- MAOB (monoamine oxidase B)
- MMP7 (matrix metallopeptidase 7)
- ODC1 (ornithine decarboxylase 1)
- PRPF4 (pre-mRNA splicing tri-snRNP complex factor PRPF4)
- SERPINF1 (serpin family F member 1)
- SHB (SH2 domain containing adaptor protein B)
- SLC16A1 (solute carrier family 16 member 1)
- TGFA (transforming growth factor alpha)
- THBS2 (thrombospondin 2)
- THY1 (Thy-1 cell surface antigen)
- TSPYL5 (TSPY like 5)
- ZNF395 (zinc finger protein 395)
- ZNF589 (zinc finger protein 589)

Set: LJP008 PC3 24H-PD-0325901-10
